gabexate-4804
Homo sapiens, Harmonizome dataset CMAP Signatures of Differentially Expressed Genes for Small Molecules

Set type: small molecule perturbation
Association: gene-small molecule associations by differential expression of gene following small molecule perturbation
Measurement: gene expression by microarray

Increased expression (99):
- PEX3 (peroxisomal biogenesis factor 3)
- TCEAL1 (transcription elongation factor A like 1)
- TMA16 (translation machinery associated 16 homolog)
- CALM1 (calmodulin 1)
- SGPP1 (sphingosine-1-phosphate phosphatase 1)
- ARHGEF12 (Rho guanine nucleotide exchange factor 12)
- TCF12 (transcription factor 12)
- SLC3A1 (solute carrier family 3 member 1)
- EAF2 (ELL associated factor 2)
- XIAP (X-linked inhibitor of apoptosis)
- MED20 (mediator complex subunit 20)
- EXOC5 (exocyst complex component 5)
- FAAH (fatty acid amide hydrolase)
- RYK (receptor like tyrosine kinase)
- RRBP1 (ribosome binding protein 1)
- SOAT1 (sterol O-acyltransferase 1)
- FGF13 (fibroblast growth factor 13)
- FH (fumarate hydratase)
- GRIK5 (glutamate ionotropic receptor kainate type subunit 5)
- LTN1 (listerin E3 ubiquitin protein ligase 1)
- SYCE1L (synaptonemal complex central element protein 1 like)
- MTM1 (myotubularin 1)
- RBM26 (RNA binding motif protein 26)
- HNRNPU (heterogeneous nuclear ribonucleoprotein U)
- STK24 (serine/threonine kinase 24)
- CLDND1 (claudin domain containing 1)
- BRIP1 (BRCA1 interacting DNA helicase 1)
- FAS (Fas cell surface death receptor)
- SH3BP2 (SH3 domain binding protein 2)
- C6orf62 (chromosome 6 open reading frame 62)
- KRIT1 (KRIT1 ankyrin repeat containing)
- TSC22D3 (TSC22 domain family member 3)
- CLIC2 (CLIC family member 2)
- TRMT1 (tRNA methyltransferase 1)
- SOS2 (SOS Ras/Rho guanine nucleotide exchange factor 2)
- IFI6 (interferon alpha inducible protein 6)
- SLC17A2 (solute carrier family 17 member 2)
- MAPK14 (mitogen-activated protein kinase 14)
- CADM3 (cell adhesion molecule 3)
- CA5B (carbonic anhydrase 5B)
- LRP12 (LDL receptor related protein 12)
- GULP1 (GULP PTB domain containing engulfment adaptor 1)
- PBXIP1 (PBX homeobox interacting protein 1)
- SLC35F5 (solute carrier family 35 member F5)
- PDP1 (pyruvate dehydrogenase phosphatase catalytic subunit 1)
- EPOR (erythropoietin receptor)
- THBD (thrombomodulin)
- TANK (TRAF family member associated NFKB activator)
- REPS1 (RALBP1 associated Eps domain containing 1)
- MBNL1 (muscleblind like splicing regulator 1)
- SCARB1 (scavenger receptor class B member 1)
- REM1 (RRAD and GEM like GTPase 1)
- ZNF675 (zinc finger protein 675)
- TMEFF1 (transmembrane protein with EGF like and two follistatin like domains 1)
- NPY1R (neuropeptide Y receptor Y1)
- KRT20 (keratin 20)
- LAT2 (linker for activation of T cells family member 2)
- DBT (dihydrolipoamide branched chain transacylase E2)
- TPD52 (tumor protein D52)
- YIPF4 (Yip1 domain family member 4)
- RHOQ (ras homolog family member Q)
- NFX1 (nuclear transcription factor, X-box binding 1)
- ADK (adenosine kinase)
- PTPN12 (protein tyrosine phosphatase non-receptor type 12)
- PMS2P3 (PMS1 homolog 2, mismatch repair system component pseudogene 3)
- STRN3 (striatin 3)
- KLHL22 (kelch like family member 22)
- DMAC2L (distal membrane arm assembly component 2 like)
- RABEP1 (rabaptin, RAB GTPase binding effector protein 1)
- MCTP1 (multiple C2 and transmembrane domain containing 1)
- MIER2 (MIER family member 2)
- MAP3K1 (mitogen-activated protein kinase kinase kinase 1)
- NDUFA5 (NADH:ubiquinone oxidoreductase subunit A5)
- EWSR1 (EWS RNA binding protein 1)
- GNA14 (G protein subunit alpha 14)
- TRIM2 (tripartite motif containing 2)
- PICALM (phosphatidylinositol binding clathrin assembly protein)
- HOXA4 (homeobox A4)
- DCAF13 (DDB1 and CUL4 associated factor 13)
- LSM14B (LSM family member 14B)
- CTBS (chitobiase)
- RALB (RAS like proto-oncogene B)
- MDM2 (MDM2 proto-oncogene)
- KANSL1L (KAT8 regulatory NSL complex subunit 1 like)
- RWDD3 (RWD domain containing 3)
- ZNF639 (zinc finger protein 639)
- HSPA13 (heat shock protein family A (Hsp70) member 13)
- CNOT9 (CCR4-NOT transcription complex subunit 9)
- KCNG1 (potassium voltage-gated channel modifier subfamily G member 1)
- TRIM36 (tripartite motif containing 36)
- TNFRSF25 (TNF receptor superfamily member 25)
- CHKB (choline kinase beta)
- SMAD5 (SMAD family member 5)
- LLPH (LLP homolog, long-term synaptic facilitation factor)
- NHERF2 (NHERF family PDZ scaffold protein 2)
- ZSWIM1 (zinc finger SWIM-type containing 1)
- RAB27A (RAB27A, member RAS oncogene family)
- NOTCH2 (notch receptor 2)
- PLAGL1 (PLAG1 like zinc finger 1)

Decreased expression (99):
- ADTRP (androgen dependent TFPI regulating protein)
- ALOX12P2 (arachidonate 12-lipoxygenase pseudogene 2)
- ALPK1 (alpha kinase 1)
- APOC4 (apolipoprotein C4)
- ARMCX4 (armadillo repeat containing X-linked 4)
- ARRB2 (arrestin beta 2)
- ASPHD1 (aspartate beta-hydroxylase domain containing 1)
- BBC3 (BCL2 binding component 3)
- BRPF1 (bromodomain and PHD finger containing 1)
- CCDC85C (coiled-coil domain containing 85C)
- CCNJ (cyclin J)
- CD79B (CD79b molecule)
- CDC42EP1 (CDC42 effector protein 1)
- CES3 (carboxylesterase 3)
- CHPF (chondroitin polymerizing factor)
- CHRM3 (cholinergic receptor muscarinic 3)
- CPED1 (cadherin like and PC-esterase domain containing 1)
- CPTP (ceramide-1-phosphate transfer protein)
- CRIP1 (cysteine rich protein 1)
- DGKD (diacylglycerol kinase delta)
- DHX35 (DEAH-box helicase 35)
- DNAL4 (dynein axonemal light chain 4)
- DTX2 (deltex E3 ubiquitin ligase 2)
- ENO2 (enolase 2)
- EVPL (envoplakin)
- FBXO2 (F-box protein 2)
- FILIP1L (filamin A interacting protein 1 like)
- FRMD4A (FERM domain containing 4A)
- FUZ (fuzzy planar cell polarity protein)
- GINS4 (GINS complex subunit 4)
- GNG3 (G protein subunit gamma 3)
- GPC3 (glypican 3)
- GRB7 (growth factor receptor bound protein 7)
- GRTP1 (growth hormone regulated TBC protein 1)
- GTF2I (general transcription factor IIi)
- GTF3C5 (general transcription factor IIIC subunit 5)
- H2BC11 (H2B clustered histone 11)
- HERC5 (HECT and RLD domain containing E3 ubiquitin protein ligase 5)
- HHAT (hedgehog acyltransferase)
- HOXC11 (homeobox C11)
- HP1BP3 (heterochromatin protein 1 binding protein 3)
- IFT140 (intraflagellar transport 140)
- IL15RA (interleukin 15 receptor subunit alpha)
- IL4R (interleukin 4 receptor)
- IQCC (IQ motif containing C)
- ITGA5 (integrin subunit alpha 5)
- KCTD17 (potassium channel tetramerization domain containing 17)
- KIF13A (kinesin family member 13A)
- KLF2 (KLF transcription factor 2)
- KLHL25 (kelch like family member 25)
- KMT5A (lysine methyltransferase 5A)
- LAMB3 (laminin subunit beta 3)
- LARP6 (La ribonucleoprotein 6, translational regulator)
- LHPP (phospholysine phosphohistidine inorganic pyrophosphate phosphatase)
- LHX6 (LIM homeobox 6)
- LIME1 (Lck interacting transmembrane adaptor 1)
- MRPS18C (mitochondrial ribosomal protein S18C)
- MUC3B (mucin 3B, cell surface associated)
- NBEAL2 (neurobeachin like 2)
- NDRG4 (NDRG family member 4)
- NEUROD4 (neuronal differentiation 4)
- NRGN (neurogranin)
- NTHL1 (nth like DNA glycosylase 1)
- OR7E156P (olfactory receptor family 7 subfamily E member 156 pseudogene)
- PDE8B (phosphodiesterase 8B)
- PITPNM1 (phosphatidylinositol transfer protein membrane associated 1)
- PRF1 (perforin 1)
- PTPRCAP (protein tyrosine phosphatase receptor type C associated protein)
- PTPRU (protein tyrosine phosphatase receptor type U)
- PYCR3 (pyrroline-5-carboxylate reductase 3)
- QSER1 (glutamine and serine rich 1)
- RAB36 (RAB36, member RAS oncogene family)
- RNF19A (ring finger protein 19A, RBR E3 ubiquitin protein ligase)
- RNF39 (ring finger protein 39)
- SAMD9 (sterile alpha motif domain containing 9)
- SDC3 (syndecan 3)
- SECTM1 (secreted and transmembrane 1)
- SLC35C1 (solute carrier family 35 member C1)
- SLC44A1 (solute carrier family 44 member 1)
- SND1-IT1 (SND1 intronic transcript 1)
- SPTLC3 (serine palmitoyltransferase long chain base subunit 3)
- STX5 (syntaxin 5)
- SYMPK (symplekin scaffold protein)
- TAB1 (TGF-beta activated kinase 1 (MAP3K7) binding protein 1)
- TENT5C (terminal nucleotidyltransferase 5C)
- TINF2 (TERF1 interacting nuclear factor 2)
- TMEM134 (transmembrane protein 134)
- TMEM45A (transmembrane protein 45A)
- TPCN1 (two pore segment channel 1)
- TPRA1 (transmembrane protein adipocyte associated 1)
- TSGA10 (testis specific 10)
- UBQLN4 (ubiquilin 4)
- XRCC2 (X-ray repair cross complementing 2)
- ZNF324 (zinc finger protein 324)
- ZNF34 (zinc finger protein 34)
- ZNF394 (zinc finger protein 394)
- ZNF446 (zinc finger protein 446)
- ZNF747 (zinc finger protein 747)
- ZNF804A (zinc finger protein 804A)
